# Biological Significance Cdyl Receptivity GSE141239 1

Organism: Homo sapiens
Source: Enrichr library RNAseq Automatic GEO Signatures Human
Set type: genes differentially expressed between conditions of a GEO RNA-seq study

Up-regulated or higher (250):
PSD3, MAB21L4, LOX, TACSTD2, EMP1, SMC3, DCBLD2, ELFN2, NUPR1, ANXA1, G0S2, GDF15, BHLHE41, CCDC88A, EIF3E, CNTN1, PHF3, CCDC186, ARHGAP29, MANEAL, LOXL2, NELL2, CXCR4, DICER1, EVA1B,
PATJ, CSE1L, OAF, PARP4, HMGCS2, NUP205, CCDC9, CAPRIN2, CAMK2N2, ITGA2, KTN1, IMMT, SYT13, PCSK9, KCNK3, SCD, CEMIP, TMCC3, BCL6, HIF1A, SRP54, DUSP4, LDHD, RANBP2, LIMCH1,
SBNO1, ASPHD1, IQGAP1, RNF6, CAST, COG6, USP34, POLD4, ACSL1, FAM114A1, TBC1D8B, CLTC, TMED3, HMMR, COPA, NDRG1, GNAO1, PPFIA3, VLDLR, PGM3, MIA3, MAPK6, LGALS3, TPR, JUND,
OPA1, NRCAM, NID2, THOC2, MT1X, AQP3, SYCE1L, AC009133.22, ZNF146, EPRS1, SAT1, KRT80, SNTB1, UACA, TAB2, RUNDC3A, DHRS3, UPF3B, ACSS1, FNDC3A, CA9, TOP2A, WDR11, IBTK, GOLGA5,
SEC24D, CKAP5, BNIP3L, PDE4DIP, LGR5, RP11-572P18.1, AKR1C3, HAUS6, LAMA3, ATP13A3, PHKB, FGF21, ASPH, PDZD7, CPM, SMC4, IGFBP2, TTC3, COPB1, USO1, AKAP12, ASCC3, HLTF, ADGRG6, CPD,
MTUS1, SUCO, CTD-2192J16.17, PPP1R12C, TRIM15, FNBP1L, PRSS22, CTNNAL1, USP16, TRIP11, PAEP, HBE1, ZMYM2, USP25, MAL, WWTR1, KCNH4, COXFA4L2, GRM6, PDK4, FAM3C, WWP1, FFAR4, PPP1R3G, LAMB3,
BMS1, MON2, ASB2, GABBR2, TMPRSS4, GFPT1, RBBP8, CLMN, HSP90AA1, SPNS2, TRIQK, USP48, NME3, FXR1, ITGA6, SYN1, EIF5B, NUCB2, FXYD3, JUN, IER3, HSP90B1, PDS5A, GFY, TMEM151A,
CDKN1A, FOCAD, GOLGA4, NEFH, UPF2, RIMKLA, SEC23IP, CCDC3, TAX1BP1, TTK, PALS1, GARS1, CCDC47, CLIP1, RECQL, ERCC5, UNC13A, ARFGEF1, DNAH6, LRBA, PSME4, YIF1A, RASD1, BLZF1, RIMS2,
FBXL15, MTREX, DMXL2, LY6K, IARS1, MACF1, TMEM179, PJA2, USP9X, CHRM4, KIF21A, GOLGB1, TP53BP1, ARF4, AL135787.1, ANGPTL4, CPZ, SUZ12, MAP2, FBXL16, CDK6, SLC38A2, EEF1A2, DDX1, PPIG,
NXPH4, SLC5A5, LMAN1, ACSBG1, CHGA, ALDH1A3, EGLN3, MT2A, BNIP3, ATAD2, CTR9, ADAM10, COPB2, SF3B1, U2SURP, IDH2, CYB561D2, ITGB8, LRPPRC, HMGN5, SNCG, UBE4A, TFRC, RORA, IL1R1

Down-regulated or lower (250):
ABCB6, ABHD14B, ABL1, AC027682.1, AC127070.1, ADAM11, ADAMTS7, ADCY1, ADGRG5, ADORA1, AEBP1, AFAP1, AGPAT1, AL031664.1, AL161905.1, AL513122.1, AMBRA1, AMER1, AMOTL2, ARHGAP23, ARHGEF17, ARL2BP, ARRB1, ATP2A3, ATXN1L,
ATXN7L3B, BAZ2A, BCL9, BCOR, BOC, BRI3BP, BTG3, C1orf210, C1R, CAD, CALM3, CARS1, CBL, CCNYL1, CCT3, CDK5, CDYL, CHST3, CLP1, CNN2, COL8A2, COX20, CRELD2, CRLF3, CTNND1,
DENND2B, DNAH1, DNAJB1, DNAJC14, DNAJC5, DNMT3A, DOC2B, DR1, DYNLRB1, EMC8, EMD, ENDOU, EPHA2, EPPK1, F3, FAABTP, FAM168B, FAM53B, FBLN1, FBXL18, FBXW2, FDXACB1, FGF18, FLNA, FMNL1,
FSD1, GAL, GDPD5, GLRX5, GLUL, GMFB, GNL3L, GRSF1, GTF2H2C, H2AX, HDAC4, HM13, HNRNPA0, HOXA7, HSPA1B, HSPG2, IDH1, IDH3A, IFFO2, IGF2BP1, IGFBP3, ITPKB, JAG2, KBTBD11-OT1, KIF26B,
KIRREL1, KMT2D, LARP1, LCMT2, LIMD1, LIMK2, LIPA, LRWD1, LSM14B, LYPLA1, MAP3K3, MARS2, MDM2, MED28, MEGF8, MEOX1, MEX3A, MFAP2, MGAT3, MID1IP1, MIDEAS, MPV17L, MPZL3, MREG, MSX1,
MT-ND1, MT-ND2, MT-ND4L, MT-ND5, MTCL1, MTCL2, MTND1P23, MUC2, MUC6, MYL9, NACC2, NAT10, NETO2, NGLY1, NIP7, NKX1-2, NLGN2, NOL4L, NOL6, NOMO3, NOTCH1, NRARP, NSFP1, NUP93, PBX2,
PCDH7, PCDHB2, PDGFA, PDP2, PEG10, PFAS, PFN2, PI4K2A, PIP4K2B, PKD1, PLK2, PLTP, PLXNA1, PNRC2, PODXL, POGLUT3, POLR1A, PRICKLE1, PRNP, PRR3, PSEN2, PSMD14, PTP4A3, PTPRJ, PTPRS,
RAB15, RABEPK, RAI1, RBPMS2, RCN2, RERE, RNF167, RNF185, RNF43, RTL8C, RYK, SACK1D, SALL2, SDE2, SDK2, SEMA3G, SEMA4A, SENP3-EIF4A1, SEPTIN8, SLC25A24, SLC34A2, SLC36A1, SLC39A14, SLC41A1, SLC47A1,
SLC9A3, SLCO2B1, SLITRK5, SMAD6, SMN1, SNN, SOX17, SOX4, SPRY1, SPRY2, SPRY4, SPTBN2, SRCAP, SRF, SRSF1, SRSF2, SS18, STK35, SULF2, SYNM, TAGLN, TCFL5, TCOF1, TET3, TEX2,
TGFBI, TGM2, TIMP2, TMEM170A, TMEM41B, TNFSF12-TNFSF13, TRIM8, TSPYL1, TTC28, TTYH3, UBFD1, UHRF1, UNC119B, UNKL, URB2, USP11, VWA2, WASH5P, WDR77, YWHAQ, ZIC2, ZNF423, ZNF618, ZNF853, ZRSR2P1

Study: GSE141239
